CRCGN015_HEPG2_48H:I11
Homo sapiens, Harmonizome dataset Carcinogenome Chemical Perturbation Carcinogenicity Signatures

aroclor 1260 31.94 um perturbation at 48 h in HEPG2 (Carcinogenome)

Set type: small molecule perturbation
Association: gene-small molecule perturbation associations by differential expression of gene following small molecule perturbation
Measurement: gene expression by L1000 assay

Increased expression (4):
- FPGS (folylpolyglutamate synthase)
- C2CD2 (C2 calcium dependent domain containing 2)
- DNMT3A (DNA methyltransferase 3 alpha)
- SLC75A1 (solute carrier family 75 member 1)

Decreased expression (4):
MT1X TM9SF3 ALDH1A1 ANXA7
